Organism: Rattus norvegicus
Source: Enrichr library DrugMatrix
Set type: genes differentially expressed in rat or human cells and tissues after a compound
Resource: https://ntp.niehs.nih.gov/drugmatrix/

Up-regulated or higher (321):
Abat, Abcb11, Abcb6, Abcc3, Acaa1b, Acaa2, Acat1, Acly, Acox2, Acsm2, Acss2, Acta2, Adh1c, Adra1b, Ak3, Akr1a1, Akr7a3, Alad, Alas1, Alb, Anapc2, Ang, Aox1, Apoa1, Apoa2,
Araf, Arhgap8, Arl1, Tat, Atf3, Atp1b1, Atp5f1a, Atp5mf, Azgp1, Bcap31, Bkgd, Bsg, Btg2, C1qbp, C9h2orf69, Ca5a, Calm2, Cavin3, Cbs, Ccs, Cd14, Cd63, Cdh17, Cdkn1a, Ces1e,
Chka, Chkb, Chpt1, Cidea, Cisd3, Cldn3, Clpp, Clu, Cnot10, Comt, Comtd1, Cope, Copz1, Cox19, Cox5a, Cpt2, Crat, Creg1, Csad, Cxcl9, Cyb5a, Cyp1a1, Cyp2c6, Cyp3a18, Cyp3a23-3a1,
Cyp4f6, Cyp7a1, Ddc, Decr1, Desi2, Dhrs1, Dnajc3, Uox, Dohh, Dpp4, Ebpl, Eci3, Ehhadh, Eif4e2, Eif4ebp1, Emc3, Enc1, Enpp3, Ephx1, Erp29, Etfb, Ets2, Fabp1, Fads1, Fads2,
Farsb, Fasn, Fgb, Fh, Fkbp1a, G6pd, Gadd45a, Gars1, Gcgr, Gck, Gclc, Gclm, Gda, Gdf11, Gfm1, Glod5, Glyatl2, Gsr, Gsta2, Gstm1, Gsta3, Gstp1, Gstt1, Gstt3, Gypc, Haao,
Hadh, Hadhb, Higd2a, Hmgcr, Hmox1, Hoga1, Hpn, Hprt1, Hsd17b12, Hspe1, Id2, Idh3g, Ifrd1, Immt, Isyna1, Jun, Katnbl1, Klf6, Lactb2, Lamtor1, Ldhd, LOC302085, Mag, Manf, Masp2,
Mcrip2, Mdh2, Me1, Mgat1, Mgst1, Mif, Mmp14, Mpst, Mrpl16, Mrpl17, Mrps11, Mrps18b, Mrps31, Mrps35, Mrps9, Msmo1, Mvd, Mvk, Naxe, Ndel1, Ndufaf8, Ndufb10, Ndufs2, Nedd8, Nfe2l2,
Nherf1, Nipsnap1, Nit1, Nlgn2, Nqo1, Nr1h3, Nr1h4, Nupr1, Oas1k, Ola1, Orm1, Os9, P2ry2, Pabir1, Paics, Parp16, Pbld1, Pcca, Pdk1, Pdk4, Pdlim1, Pebp1, Pecr, Pgam1, Pgrmc1,
Phlda3, Phpt1, Pklr, Plin3, Plpp3, Pmvk, Pnrc1, Pold4, Popdc2, Ppcs, Ppp1r3c, Ppp2ca, Ppp4r3a, Prdx1, Prdx2, Psma1, Psma2, Psma4, Psma6, Psmb10, Psmb2, Psmb3, Psmb4, Psmb7, Psmc4,
Psmd13, Psmd4, Psmd9, Psme1, Ptgr1, Ptpn21, Pts, Pxmp2, Rab11a, Rab5if, Ran, Rbbp7, Retsat, Rex1bd, Rexo2, RGD1561181, RGD1564906, RGD1565157, Rheb, Rnaset2, Rnf139, Rnls, Rpl29, Rpl32, Rps15,
Rps17, Rps3a, Rps5, Rps8, Rtcb, Rufy3, Sccpdh, Sdf2l1, Sdhb, Sdhd, Selenbp1, Serpina10, Shmt2, Sigmar1, Slc22a18, Slc22a7, Slc25a20, Slc25a25, Slc25a3, Slc2a2, Slc39a4, Slc48a1, Sod1, Spc24, Spcs3,
Sptbn2, Sqor, Srsf5, Ssr2, Stbd1, Stmp1, Suclg1, Sult1a1, Tacr1, Taldo1, Tcea3, Tgif1, Timm10b, Timm13, Tm4sf4, Tmed9, Tmem14c, Tmem150a, Tmem176a, Tmem205, Tmem97, Tnf, Tpsb2, Tpt1, Trap1,
Trappc6a, Tsku, Tspan31, Tst, Ufsp2, Ugdh, UGT1A6, Ugt2b15, Upb1, Uqcrh, Vamp4, Vdac2, Vps29, Vps51, Wdr83os, Ybx1, Ywhag, Ywhah, Zfp36, Zfyve21

Down-regulated or lower (279):
Ttn, Churc1, Zfand6, C17h6orf62-ps1, LOC685548, Cuta, Sephs2, Tmbim6, Copb2, Tmed2, Dmac1, Serpina3c, Yipf1, SULT1C1, Apoa5, Erlin1, Slco1a1, Cxxc5, Swi5, Ltap1, Clp1, Hal, Slc25a30, Srd5a1, Tmem50a,
Ivns1abp, Ammecr1l, Pacc1, Serpina3m, Ccdc126, Avpr1a, Cyp51, Gbe1, Serp1, Baat, Selenow, Dio1, Cpb2, Cib2, Dlc1, Ndufb11, Copa, Igfbp3, Hnrnpk, Osgin1, Apcs, C3, Slc16a1, Snrnp25, Slc19a2,
Dmgdh, Reln, LOC120101643, Hacd2, Vkorc1, Egfr, Cxcl12, Fbp1, Phb2, Lrba, Abcc6, Lamtor2, Glul, C9, Dusp11, Sult2a1, Cd302, Ccdc47, Slco2b1, Sdf4, Rpl10, Asgr1, Ndufa3, Gls2, Atp5mc3,
Lmbrd1, HSD3B, Cisd1, Tcp1, Gk, Acy1, Itpa, Cdipt, Nnt, Pdia3, Tbca, Ubl4a, Mtarc2, Msl2, RGD1565889, Fbxo9, Notch2, C13h1orf115, Grhpr, Ldha, Plbd2, Hp, Rpl6, Cul3, Cops9,
Ctsf, Timm10, Vegfa, Serpina3n, Map2k5, Atp13a1, Ibsp, Serpind1, Acadvl, Pgap6, Cyp1a2, Rab29, Apoe, Npc2, Mbl1, Prkd3, Adi1, Stt3b, Lcat, Itm2c, Abhd2, Prdx4, Bri3, Apoc1, Selenof,
Ei24, Smim14, Pemt, Gnpnat1, Mrps24, Crot, Ccl6, Rbm39, Pigr, Ca3, Itih3, Rps19, Nrbp2, Sds, Gc, Furin, Lipc, Dab2ip, Fabp7, Fmo3, Vtn, Rps20, Nrep, Nit2, Hmga2,
Hrg, Cycs, Akr1c14, Hsd17b6, C2, Sult1e1, Tgoln2, Marchf6, Stac3, Itih4, Papss2, Nek7, Gjb1, Ip6k1, Rarres2, Stat2, Gne, Hao2, Dpys, Lhpp, Fetub, Gnmt, Cdh1, Tmed7, Pon1,
Cdv3l1, Abca8a, Kdelr2, Rnase4, Col18a1, Eef1b2, Gdi2, Fth1, Cyp2a2, Adtrp, Tm9sf2, Rbm8a, Kynu, Alas2, Pck1, Canx, Rps11, C18h18orf32, Xpo7, Mpc1, Clpx, Yrdc, Tspan12, Fcna, Bcas2,
Msrb1, Serpina11, Hacl1, Amfr, Sparc, Ftcd, Rcl1, Rida, Atp6ap2, Pttg1ip, Cyp2c11, Rnf10, Pccb, Urah, Ankrd13c, Txn1, Lrp1, Mat1a, Rbis, F10, Babam2, Cdc50a, Rpl39, Srm, Wbp1l,
Snw1, Uxt, Npm1, Peli1, Zfp36l1, Plcg1, Thada, Hsd17b2, Tuba1b, Tmem256, Nedd4, Etf1, Dgat2, Enpep, Cela1, Fbxw5, Dpyd, Ndufb8, Pah, Pgk1, Cyp2e1, Cfi, Rpl23, Ndufa5, Eif5,
Acad8, Acsl4, Pitpnb, F5, Hmgn1, Cp, Ldhal1, Wbp2, Ahcy, Use1, Crym, Selenop, Smpd1, Alcam, Wfdc2, Rbp1, Ppa1, Txnip, Ephx2, Spp2, Fam98a, Hspb3, Atp5mc2, Prph, Amacr,
Scp2, Cdo1, Acsl1, Nptxr

Set: Sulfaphenazole-1695 mg/kg in Water-Rat-Liver-3d
